# Baicalin_MIA PaCa-2

Organism: Homo sapiens
Source: Harmonizome dataset Tahoe Therapeutics Tahoe 100M Perturbation Atlas
Set type: drug perturbation
Association: gene-drug perturbation associations by differential expression of gene following drug perturbation
Measurement: gene expression by RNA-seq

Baicalin perturbation in MIA PaCa-2 cell line (Tahoe Therapeutics)

Increased expression (100):
- DST (dystonin)
- HSP90B1 (heat shock protein 90 beta family member 1)
- HSPA5 (heat shock protein family A (Hsp70) member 5)
- SPAG9 (sperm associated antigen 9)
- CAPRIN2 (caprin family member 2)
- NFAT5 (nuclear factor of activated T cells 5)
- TMSB4X (thymosin beta 4 X-linked)
- PTMA (prothymosin alpha)
- ERO1A (endoplasmic reticulum oxidoreductase 1 alpha)
- FMNL2 (formin like 2)
- VCL (vinculin)
- RUNX1 (RUNX family transcription factor 1)
- BCAR3 (BCAR3 adaptor protein, NSP family member)
- HNRNPA2B1 (heterogeneous nuclear ribonucleoprotein A2/B1)
- RASSF8 (Ras association domain family member 8)
- RCOR1 (REST corepressor 1)
- OGA (O-GlcNAcase)
- WSB1 (WD repeat and SOCS box containing 1)
- DYRK1A (dual specificity tyrosine phosphorylation regulated kinase 1A)
- SMURF2 (SMAD specific E3 ubiquitin protein ligase 2)
- HNRNPU (heterogeneous nuclear ribonucleoprotein U)
- CALR (calreticulin)
- HSP90AB1 (heat shock protein 90 alpha family class B member 1)
- TOP1 (DNA topoisomerase I)
- WAC (WW domain containing adaptor with coiled-coil)
- RPS12 (ribosomal protein S12)
- ERRFI1 (ERBB receptor feedback inhibitor 1)
- TXNIP (thioredoxin interacting protein)
- DYNC1H1 (dynein cytoplasmic 1 heavy chain 1)
- CD44 (CD44 molecule (IN blood group))
- RAB7A (RAB7A, member RAS oncogene family)
- TRA2A (transformer 2 alpha homolog)
- PUM2 (pumilio RNA binding family member 2)
- EZR (ezrin)
- ZNF292 (zinc finger protein 292)
- PRELID2 (PRELI domain containing 2)
- KDM3A (lysine demethylase 3A)
- HNRNPC (heterogeneous nuclear ribonucleoprotein C)
- FXR1 (FMR1 autosomal homolog 1)
- SQSTM1 (sequestosome 1)
- CNOT1 (CCR4-NOT transcription complex subunit 1)
- ARIH1 (ariadne RBR E3 ubiquitin protein ligase 1)
- PUM1 (pumilio RNA binding family member 1)
- APP (amyloid beta precursor protein)
- SMURF1 (SMAD specific E3 ubiquitin protein ligase 1)
- TSC22D2 (TSC22 domain family member 2)
- MYOF (myoferlin)
- SPTAN1 (spectrin alpha, non-erythrocytic 1)
- DSCAM (DS cell adhesion molecule)
- WWTR1 (WW domain containing transcription regulator 1)
- ITGB1 (integrin subunit beta 1)
- RBM39 (RNA binding motif protein 39)
- OGT (O-linked N-acetylglucosamine (GlcNAc) transferase)
- STRN3 (striatin 3)
- ZSWIM6 (zinc finger SWIM-type containing 6)
- STAG2 (STAG2 cohesin complex component)
- PPP2R2A (protein phosphatase 2 regulatory subunit Balpha)
- GNB1 (G protein subunit beta 1)
- PIAS2 (protein inhibitor of activated STAT 2)
- ITPR3 (inositol 1,4,5-trisphosphate receptor type 3)
- PLK2 (polo like kinase 2)
- FNIP1 (folliculin interacting protein 1)
- CLIP2 (CAP-Gly domain containing linker protein 2)
- NUP58 (nucleoporin 58)
- GLS2 (glutaminase 2)
- PDIA6 (protein disulfide isomerase family A member 6)
- LPP (LIM domain containing preferred translocation partner in lipoma)
- MARCHF6 (membrane associated ring-CH-type finger 6)
- TNS3 (tensin 3)
- SMAD3 (SMAD family member 3)
- ANKRD11 (ankyrin repeat domain 11)
- CANX (calnexin)
- QKI (QKI, KH domain containing RNA binding)
- VMP1 (vacuole membrane protein 1)
- CAMTA1 (calmodulin binding transcription activator 1)
- ARID4B (AT-rich interaction domain 4B)
- HSPA8 (heat shock protein family A (Hsp70) member 8)
- TRIO (trio Rho guanine nucleotide exchange factor)
- AFF4 (ALF transcription elongation factor 4)
- KLF6 (KLF transcription factor 6)
- ZFAND3 (zinc finger AN1-type containing 3)
- GBE1 (1,4-alpha-glucan branching enzyme 1)
- TP63 (tumor protein p63)
- TBL1XR1 (TBL1X/Y related 1)
- YWHAQ (tyrosine 3-monooxygenase/tryptophan 5-monooxygenase activation protein theta)
- JMJD1C (jumonji domain containing 1C)
- PCBP2 (poly(rC) binding protein 2)
- SDC4 (syndecan 4)
- CDC73 (cell division cycle 73)
- CTNNA1 (catenin alpha 1)
- BZW1 (basic leucine zipper and W2 domains 1)
- HOOK2 (hook microtubule tethering protein 2)
- KMT2C (lysine methyltransferase 2C)
- RERE (arginine-glutamic acid dipeptide repeats)
- MKLN1 (muskelin 1)
- SLCO1B3 (solute carrier organic anion transporter family member 1B3)
- DNAJC5 (DnaJ heat shock protein family (Hsp40) member C5)
- ACTN1 (actinin alpha 1)
- ZNF207 (zinc finger protein 207)
- HELZ (helicase with zinc finger)

Decreased expression (100):
- MT2A (metallothionein 2A)
- VIM (vimentin)
- GAPDH (glyceraldehyde-3-phosphate dehydrogenase)
- TXNRD1 (thioredoxin reductase 1)
- SERPINE1 (serpin family E member 1)
- ASAP1 (ArfGAP with SH3 domain, ankyrin repeat and PH domain 1)
- ZMYND8 (zinc finger MYND-type containing 8)
- MT1E (metallothionein 1E)
- POTEF (POTE ankyrin domain family member F)
- RAI1 (retinoic acid induced 1)
- HMGA1 (high mobility group AT-hook 1)
- SRGN (serglycin)
- SERPINA3 (serpin family A member 3)
- RPS6 (ribosomal protein S6)
- ACTG1 (actin gamma 1)
- EMP1 (epithelial membrane protein 1)
- SRGAP1 (SLIT-ROBO Rho GTPase activating protein 1)
- PRDX1 (peroxiredoxin 1)
- RPS23 (ribosomal protein S23)
- TM4SF1 (transmembrane 4 L six family member 1)
- UPP1 (uridine phosphorylase 1)
- NAV2 (neuron navigator 2)
- MT1X (metallothionein 1X)
- UACA (uveal autoantigen with coiled-coil domains and ankyrin repeats)
- SERPINB1 (serpin family B member 1)
- GPRC5A (G protein-coupled receptor class C group 5 member A)
- ANXA1 (annexin A1)
- FTL (ferritin light chain)
- TIMP1 (TIMP metallopeptidase inhibitor 1)
- PABPC1 (poly(A) binding protein cytoplasmic 1)
- RPLP2 (ribosomal protein lateral stalk subunit P2)
- PHLDA1 (pleckstrin homology like domain family A member 1)
- PHLDB2 (pleckstrin homology like domain family B member 2)
- RPL7A (ribosomal protein L7a)
- RPL31 (ribosomal protein L31)
- TNFRSF10D (TNF receptor superfamily member 10d)
- GCLM (glutamate-cysteine ligase modifier subunit)
- ATP2B4 (ATPase plasma membrane Ca2+ transporting 4)
- USP34 (ubiquitin specific peptidase 34)
- RPL5 (ribosomal protein L5)
- CDCP1 (CUB domain containing protein 1)
- RCAN1 (regulator of calcineurin 1)
- RPS19 (ribosomal protein S19)
- S100A11 (S100 calcium binding protein A11)
- ANGPTL4 (angiopoietin like 4)
- PRKRIP1 (PRKR interacting protein 1)
- UAP1 (UDP-N-acetylglucosamine pyrophosphorylase 1)
- RPL23 (ribosomal protein L23)
- RPL28 (ribosomal protein L28)
- TAPBP (TAP binding protein)
- ERCC6L2 (ERCC excision repair 6 like 2)
- DLG1 (discs large MAGUK scaffold protein 1)
- VDAC1 (voltage dependent anion channel 1)
- RPL27 (ribosomal protein L27)
- RPS24 (ribosomal protein S24)
- DARS1 (aspartyl-tRNA synthetase 1)
- TNFRSF6B (TNF receptor superfamily member 6b)
- SLC20A1 (solute carrier family 20 member 1)
- RPS8 (ribosomal protein S8)
- CEP170 (centrosomal protein 170)
- UBXN4 (UBX domain protein 4)
- SIPA1L3 (signal induced proliferation associated 1 like 3)
- DOCK11 (dedicator of cytokinesis 11)
- SHC1 (SHC adaptor protein 1)
- FOSL1 (FOS like 1, AP-1 transcription factor subunit)
- RPL35A (ribosomal protein L35a)
- IFITM1 (interferon induced transmembrane protein 1)
- RPS15 (ribosomal protein S15)
- RABGEF1 (RAB guanine nucleotide exchange factor 1)
- MYADM (myeloid associated differentiation marker)
- EIF5B (eukaryotic translation initiation factor 5B)
- OSMR (oncostatin M receptor)
- FERMT1 (FERM domain containing kindlin 1)
- AREG (amphiregulin)
- RPL32 (ribosomal protein L32)
- RPLP1 (ribosomal protein lateral stalk subunit P1)
- CFAP299 (cilia and flagella associated protein 299)
- DDX50 (DExD-box helicase 50)
- S100A10 (S100 calcium binding protein A10)
- RPLP0 (ribosomal protein lateral stalk subunit P0)
- SEMA3C (semaphorin 3C)
- MTHFD1L (methylenetetrahydrofolate dehydrogenase (NADP+ dependent) 1 like)
- TANC2 (tetratricopeptide repeat, ankyrin repeat and coiled-coil containing 2)
- RPS29 (ribosomal protein S29)
- RPS5 (ribosomal protein S5)
- GPAT3 (glycerol-3-phosphate acyltransferase 3)
- FBXO17 (F-box protein 17)
- RPS25 (ribosomal protein S25)
- CALD1 (caldesmon 1)
- WARS1 (tryptophanyl-tRNA synthetase 1)
- PLIN3 (perilipin 3)
- NHSL1 (NHS like 1)
- BMERB1 (bMERB domain containing 1)
- KRT19 (keratin 19)
- BABAM2 (BRISC and BRCA1 A complex member 2)
- ITGB4 (integrin subunit beta 4)
- STXBP5 (syntaxin binding protein 5)
- HELZ2 (helicase with zinc finger 2)
- COL5A2 (collagen type V alpha 2 chain)
- ANTXR2 (ANTXR cell adhesion molecule 2)
